Gene set: BRD-K56261053
Species: Homo sapiens
Database: Harmonizome dataset LINCS L1000 CMAP Chemical Perturbation Consensus Signatures
Set type: small molecule perturbation
Association: gene-small molecule associations by differential expression of gene following small molecule perturbation
Measurement: gene expression by L1000 assay

Increased expression (204):
KDM5A, PBXIP1, SLC11A2, ZC3H12A, GRAMD4, KDM4C, CXCL1, RRP1B, MBNL1, RBM47, SPEN, PACSIN2, FAM117A, CNOT1, CYLD, TPCN1, RAC1, NUMA1, GPD1L, ZNF384, POU2AF1, PKD1P1, MED13L, APBA2, WBP2,
TNK1, SEMA5A, PDZK1IP1, USB1, CUTA, TFE3, POFUT2, AGO3, ZSWIM8, PIK3IP1, ZHX2, BACH2, KIAA0753, RNF44, TNFAIP3, ZNF148, GMPS, LINC01278, DGKD, GRK3, TAPBP, SELENBP1, FOXI1, RAP2B, EIF2AK2,
HECTD3, PTPN4, PGAP3, NPIPA1, EPS15L1, TMEM131L, GON4L, SLC4A1, TPP1, BRINP1, PLAUR, MCM6, ELMO1, SOCS3, FOXO3, C1QTNF1, RNF144A, CALCOCO1, ITGA8, CNNM3, UGDH, MBOAT7, PIGQ, EHD1, CSNK2A2,
PTPN18, PRSS23, CHD4, WWOX, DDAH1, TNFRSF1A, RNPEPL1, AMPD2, EDC4, SNRNP200, ADD2, BNIP3, CDK13, WIPF2, RPH3AL, PRKAR1A, JCHAIN, G3BP2, SRSF11, CRMP1, PCTP, SIPA1, PCYOX1L, KCNMB1, NRCAM,
LDOC1, FOSB, FXR2, NALF2, PHF1, C22orf46P, PLEKHB2, CD22, SERPINB1, CLASP1, GSE1, CXCL5, PIM2, RNF40, OAT, HCLS1, GALNT14, CD74, LMOD1, OLFML2A, COL6A3, PARD3, ADGRG3, ST7, RANBP10,
DCAF8, SMPDL3B, PICALM, M6PR, HIF1A, DCLK1, TNFRSF21, CCDC93, SPG7, CNNM4, PPP1R9A, FOXN1, VLDLR, ACTR3, SPTBN4, CSRNP2, ZBED4, USP10, SAMM50, RNF19B, DMTN, USP21, KDM6B, XYLT1, ATP2A3,
TNC, HPS4, CSF2, NBPF10, ASMTL, KDM3B, PBX1, ARHGEF9, LCK, ARL8B, PARN, MLPH, TGOLN2, CCNA2, TTC9, RAP1GAP, BRD4, CASP9, LDAF1, ZNF280A, GABRB3, COL6A1, ATXN10, GEM, ITK,
LBH, RNF10, TCF20, CTSA, SLC1A6, CXCL2, SLC9A1, CD38, IKBKE, SERPINI1, GABBR1, TERF2, COCH, SLC35E2B, HDGF, GSK3B, HDAC1, EFNB2, RUBCN, TRRAP, ST13, NFATC1, ANXA7, HLA-DQB2, PIGV,
CD3E, RRAGA, CBX7, CTSG

Decreased expression (270):
ZNF426 PIN1 IDE SREK1IP1 RNF138 NAA10 HAUS7 F11 IER3IP1 AP1S1 SNAPC3 TTPAL CCP110 SS18 RPP14 METTL8 VBP1 YAF2 CSTF3 SCAF11 YIPF5 SEPTIN8 SLC25A32 RFXAP PSMC3
ZNF136 GLTP ADIRF IKBKG ZNF430 VAMP7 UBE2V1 MED6 CAMK1D CTTN VAPB GATC ATXN3 NDUFB7 TREX2 GEMIN2 CINP RMDN1 SIVA1 MRPL39 RNFT1 LARP7 ZSCAN2 USP14 TMBIM4
WDR41 FERMT1 SYCP1 THUMPD2 RNF170 CHIT1 ELAVL1 DDA1 HMOX2 POM121 TSPAN31 OTUD7B IL10RB GNAI3 PKD1L1-AS1 PRDX4 RAB1A ANKRD49 CYP20A1 ZFYVE21 CARHSP1 POLR3F TXNL4A GJB1 CDCA4
DCUN1D2 MRPL19 SLC22A7 LYRM9 DDX52 DMAC2L MRPL4 ZNF536 ME2 UEVLD ANAPC10 MARK3 NRAS PIGC CAND1 FAAP24 GGH PDCD1LG2 YY1 BNIP1 POLH COPS5 EIF2S3 DCLRE1C CWF19L1
SNUPN SPAG7 LYRM2 ELAC1 GADD45GIP1 UTRN RBBP9 P2RX3 TBCC UBE2NL TPGS2 IL12A TRIM25 ARHGAP4 TMEM160 MRPL42 TUBB6 PTPN12 ID2 MCTS1 GINS1 CSE1L MAG DENND2D ABHD17B
MED18 PIAS2 DGCR6L ZNF821 IL22RA1 DDT DNAJC15 DKK2 CLUL1 STON1 ZNF614 ZNF44 HSD11B1 RNASEH2A TRAM1 PAFAH1B2 TDP1 RAB8B PNO1 RNASEH1 ZNF14 PSMG1 HUS1 CCL24 BAX
HNF4A DBF4B PROC RPS26 FAS CHRNA5 AGGF1 RPRD1A MBD2 PEX16 MAPKAP1 PCDHB12 NUBP1 ACOT9 TIMM17A ZNF177 ABCA6 EXOC2 RPAIN MTDH CCDC40 ELP3 SNRPB2 LRRC37A3 VAMP5
SH3PXD2A MARCHF5 PRKRA ELOVL1 CRYZL1 CASP4 NFU1 PSMD10 PFDN6 ZNF432 CHMP2B TGM1 KPLCE GAA KCNF1 COL8A1 LY6H RPL17 HAMP UCK2 CCT8L2 HP1BP3 KLK5 LILRB4 SF3B4
OPA3 MTCH2 NDUFA2 BMP6 UBL4A HCCS NGF XRCC5 NOD2 PDPN TRA2A BAG1 CALML4 MAPKAPK5 LCE2B PRKAG1 OSGEPL1 ID1 EMC7 ZNF362 TP53I3 PDE3A ITGA6 IREB2 PSMD8
UCHL5 RANBP9 RAB29 LRRC40 SERPINA6 BPNT1 MRPL17 PTPRO PLIN4 UBIAD1 SLC19A3 DAPK1 CA3 INSL5 EXOC5 CASP6 CCDC59 SMAD4 POFUT1 PHC3 NR1I2 CGRRF1 TRMO FKBP14 CSNK1G3
FABP5 BCL2L10 RHOD GAS7 ETNPPL VANGL1 COX7B ALG5 TSPAN8 CASS4 ABT1 OTULINL CD58 PRIM2 TAF9B TFF2 ZNF271P GCGR RAD51D EXD3
